Organism: Homo sapiens
Source: Enrichr library LINCS L1000 Chem Pert
Set type: genes differentially expressed after treatment with a drug or compound
Resource: https://clue.io/

Up-regulated or higher (67):
- AACS (acetoacetyl-CoA synthetase)
- ABAT (4-aminobutyrate aminotransferase)
- ADA2 (adenosine deaminase 2)
- AKR1C3 (aldo-keto reductase family 1 member C3)
- AQP3 (aquaporin 3 (Gill blood group))
- BASP1 (brain abundant membrane attached signal protein 1)
- BLCAP (BLCAP apoptosis inducing factor)
- BTG1 (BTG anti-proliferation factor 1)
- BTG2 (BTG anti-proliferation factor 2)
- CDKN1A (cyclin dependent kinase inhibitor 1A)
- CEMIP2 (cell migration inducing hyaluronidase 2)
- CKB (creatine kinase B)
- COBL (cordon-bleu WH2 repeat protein)
- CPA3 (carboxypeptidase A3)
- CSRP1 (cysteine and glycine rich protein 1)
- CST7 (cystatin F)
- CSTA (cystatin A)
- CYFIP2 (cytoplasmic FMR1 interacting protein 2)
- DDB2 (damage specific DNA binding protein 2)
- DLK1 (delta like non-canonical Notch ligand 1)
- DUSP4 (dual specificity phosphatase 4)
- EAPP (E2F associated phosphoprotein)
- FAS (Fas cell surface death receptor)
- FDXR (ferredoxin reductase)
- FHL2 (four and a half LIM domains 2)
- FXYD3 (FXYD domain containing ion transport regulator 3)
- GADD45A (growth arrest and DNA damage inducible alpha)
- GLS (glutaminase)
- GOLM1 (golgi membrane protein 1)
- GREM1 (gremlin 1, DAN family BMP antagonist)
- IGFBP3 (insulin like growth factor binding protein 3)
- INPP5D (inositol polyphosphate-5-phosphatase D)
- KIT (KIT proto-oncogene, receptor tyrosine kinase)
- KRT17 (keratin 17)
- KRT81 (keratin 81)
- LTF (lactotransferrin)
- LY75 (lymphocyte antigen 75)
- MIA (MIA SH3 domain containing)
- MICALL1 (MICAL like 1)
- NEFL (neurofilament light chain)
- NNMT (nicotinamide N-methyltransferase)
- PAPSS1 (3'-phosphoadenosine 5'-phosphosulfate synthase 1)
- PHLDA2 (pleckstrin homology like domain family A member 2)
- PROM1 (prominin 1)
- PRR15L (proline rich 15 like)
- RAB40B (RAB40B, member RAS oncogene family)
- RGS2 (regulator of G protein signaling 2)
- RHOV (ras homolog family member V)
- RPS27L (ribosomal protein S27 like)
- RPS6KA1 (ribosomal protein S6 kinase A1)
- S100P (S100 calcium binding protein P)
- SCNN1A (sodium channel epithelial 1 subunit alpha)
- SERPINB9 (serpin family B member 9)
- SESN1 (sestrin 1)
- SHC1 (SHC adaptor protein 1)
- SIK1 (salt inducible kinase 1)
- SLC26A2 (solute carrier family 26 member 2)
- SLC27A2 (solute carrier family 27 member 2)
- TLE4 (TLE family member 4, transcriptional corepressor)
- TMEM47 (transmembrane protein 47)
- TNFRSF10B (TNF receptor superfamily member 10b)
- TNFSF10 (TNF superfamily member 10)
- TOB1 (transducer of ERBB2, 1)
- TRIM22 (tripartite motif containing 22)
- UQCRH (ubiquinol-cytochrome c reductase hinge protein)
- VAMP8 (vesicle associated membrane protein 8)
- ZMAT3 (zinc finger matrin-type 3)

Down-regulated or lower (29):
RGS5, PRKAR2B, KLF6, PTN, G0S2, APH1A, GRWD1, YWHAE, HNRNPA0, LAMP5, KRT19, EPHA3, LMNB1, KCNAB1, EFEMP1, HSPH1, RAD21, ROBO1, YWHAZ, NPY, ANOS1, DNAJB1, TRIM36, SPARCL1, ARHGDIA,
KANK1, PLK1, IFRD2, TNFAIP6

Set: LJP009 A375 24H-olaparib-10
